MFHAS1
Homo sapiens, Harmonizome dataset CM4AI KOLF21J CRISPRi Gene Perturbation Atlas

malignant fibrous histiocytoma amplified sequence 1. Identified in a human 8p amplicon, this gene is a potential oncogene whose expression is enhanced in some malignant fibrous histiocytomas (MFH). The primary structure of its product includes an ATP/GTP-binding site, three leucine zipper domains, and a leucine-rich tandem repeat, which are structural or functional elements for interactions among proteins related to the cell cycle, and which suggest that overexpression might be oncogenic with respect to MFH. [provided by RefSeq, Jul 2008] (NCBI Entrez Gene Database, 9258)

Set type: gene perturbation
Association: gene-gene perturbation associations by differential expression of gene A following perturbation of gene B
Measurement: gene expression by RNA-seq

Increased expression (315):
ACADL, GPR22, MEIOB, ZAR1, CLDN14, KCNJ9, DCDC2B, OR2A5, PTGDS, ANKRD7, CXCL14, GLRB, PARP15, CLC, TMPRSS13, TNFRSF18, SSC5D, MAGEC3, GIP, CCDC177, ZNF503, H3C3, C2CD4B, XK, ACAN,
VTCN1, SOFU1, ZNF541, FAM186B, LRRC61, IDUA, IL22RA1, PAX6, KCNJ5, SLC15A5, PROB1, NANOS3, BTK, RRAD, AKR1C2, TRIM15, INSM2, SLC35G5, TMEM151A, SERPINE1, OR2B6, CASP4, GLUD2, IGFL3, RSPO3,
GLRA3, CD68, NEUROG3, OC90, LRRC66, MUC20, GRIN2C, MPL, BMP2, THSD1, SPX, ITIH2, PTGER1, F7, SPRR1B, C6orf58, OLIG1, LILRB3, MEI1, SIGLEC5, PTK6, GABRA6, RPE65, SSTR3, CCL3L3,
FLI1, SLC39A5, FAM9C, IZUMO3, CIMAP1A, CCDC9B, NECTIN4, HBG2, ALX4, TRPC7, STMN4, IQCF1, TTR, WNT16, KHDC1L, ZNF705G, FAM228A, C15orf62, SMIM38, TMEM271, CIMIP2A, LRRC8C-DT, SPAAR, CLEC20A, UBE2L5,
GARIN6, SPDYE9, ALKAL1, DIPK1C, FLACC1, CCDC187, RTL9, MINAR2, ARL14EPL, CSAG2, TEX101, SVEP1, RAB41, IZUMO4, CPED1, GPR4, HLF, SLC6A19, COL20A1, ABCC9, ZACN, SLC6A1, SLC6A3, ITK, IL6,
SDR16C5, HNF1A, LTB, ASIC4, PNPLA1, FGFBP1, FGFBP2, C9, TACR2, S100G, CFAP45, TBX3, SLC9A3, SACK1A, HCAR1, C11orf96, CXCR5, KRT222, C2orf66, GOLGA6C, OAZ3, C11orf16, NPBWR1, TRIM55, GABRR2,
TBXA2R, DRD4, OTC, UBQLNL, RGSL1, FCN3, CASS4, SLC40A1, ZNF365, TP53AIP1, PCDHGB5, KCNK9, BRDT, CYP8B1, MR1, DNAH10, C18orf63, PCDHGA4, EVPLL, COX7B2, AKR7A3, LOXHD1, MOBP, EFCC1, TSPAN19,
PCDHAC1, CNR2, GBX2, SLC17A6, EVI2A, BHLHA15, GOLGA8N, SLC38A8, SOSTDC1, OTOP2, PPP1R14C, ZCCHC12, EPG5, ZFP92, UTS2B, CHIT1, SPEF1, ABCB1, SLC4A1, ARL13A, NTN5, CRHBP, CCDC170, FOSB, ANKRD2,
SERPINC1, PATE1, CLCA1, IFITM10, HEPACAM, POU5F2, PRSS21, SLX1A, EMCN, NELL1, SLCO1C1, TTC34, ADRA1A, TTC36, NPAS4, NFE2, IL12A, RASGRF1, PRSS53, ABCA13, CD38, ABRA, CLCF1, C5orf46, ZNF534,
FUT5, CFP, FUT6, FNBP1, CCDC88B, B3GNT4, VSTM2L, WLS, HPCA, PUDP, SLC26A5, WDR54, HACD3, ST6GALNAC5, PRR19, KIAA0040, GRM1, ARMCX6, FMNL3, ME2, GPC6, DCLRE1B, TFCP2, EID2, COG2,
PRR15, ACO1, CLTRN, BCL9, PABPN1, SRSF9, SLC26A11, TEX12, PAG1, FMO4, TMC8, TENT5C, BUB1, STOML1, COL8A1, DLGAP1, JAZF1, GIPR, ABR, TNNI3, SH3BGRL, ELF3, NAXE, NCF2, ARG1,
CD8B, NDUFB2, PWP2, RPP21, GK, RPL13A, RNF170, CLCN5, RFTN1, XDH, ENO3, PYGM, GLYCTK, SLC18B1, DENND5B, MYOZ3, SYNDIG1, ABCB7, EGF, SH3GL2, CRYM, ARHGAP26, MACROH2A2, DHRS2, GALNT11,
ATF2, ARID4B, RPL30, BTN2A2, IL17RB, WDR45, CNGA1, EEIG1, GMNN, CBX6, CEP43, NT5DC1, PAQR9, WFDC2, HEATR4

Decreased expression (133):
- RAMACL (RNA guanine-7 methyltransferase activating subunit like)
- VSTM4 (V-set and transmembrane domain containing 4)
- GADL1 (GAD like acidic amino acid decarboxylase 1)
- IGSF10 (immunoglobulin superfamily member 10)
- SIRT2 (sirtuin 2)
- DEUP1 (deuterosome assembly protein 1)
- ERVFRD-1 (endogenous retrovirus group FRD member 1, envelope)
- ARGFX (arginine-fifty homeobox)
- STARD5 (StAR related lipid transfer domain containing 5)
- PTGDR (prostaglandin D2 receptor)
- APOB (apolipoprotein B)
- KRTAP5-11 (keratin associated protein 5-11)
- SOWAHD (sosondowah ankyrin repeat domain family member D)
- EDN3 (endothelin 3)
- C6orf163 (chromosome 6 open reading frame 163)
- PTPN7 (protein tyrosine phosphatase non-receptor type 7)
- SLC34A2 (solute carrier family 34 member 2)
- ZNF804A (zinc finger protein 804A)
- TMPRSS11E (transmembrane serine protease 11E)
- NOTO (notochord homeobox)
- TMEM236 (transmembrane protein 236)
- ALX1 (ALX homeobox 1)
- ATOSB (atos homolog B)
- PLK5 (polo like kinase 5 (inactive))
- ITGB1BP2 (integrin subunit beta 1 binding protein 2)
- MAP3K4-AS1 (MAP3K4 antisense RNA 1)
- OXSM (3-oxoacyl-ACP synthase, mitochondrial)
- TTC29 (tetratricopeptide repeat domain 29)
- TMEM139 (transmembrane protein 139)
- RRH (retinal pigment epithelium-derived rhodopsin homolog)
- CCDC78 (coiled-coil domain containing 78)
- CLEC4G (C-type lectin domain family 4 member G)
- SERPINB4 (serpin family B member 4)
- CD53 (CD53 molecule)
- MFHAS1 (multifunctional ROCO family signaling regulator 1)
- CFAP126 (cilia and flagella associated protein 126)
- TEX29 (testis expressed 29)
- FBRS (fibrosin)
- TFDP2 (transcription factor Dp-2)
- ARFGEF3 (ARFGEF family member 3)
- DMPK (DM1 protein kinase)
- TFIP11 (tuftelin interacting protein 11)
- FABP3 (fatty acid binding protein 3)
- MAFK (MAF bZIP transcription factor K)
- LTBP3 (latent transforming growth factor beta binding protein 3)
- FIBCD1 (fibrinogen C domain containing 1)
- HCFC1 (host cell factor C1)
- TM7SF2 (transmembrane 7 superfamily member 2)
- LIN37 (lin-37 DREAM MuvB core complex component)
- SLC5A4 (solute carrier family 5 member 4)
- SOX5 (SRY-box transcription factor 5)
- KTN1 (kinectin 1)
- JAG1 (jagged canonical Notch ligand 1)
- PRRC1 (proline rich coiled-coil 1)
- KLF7 (KLF transcription factor 7)
- PRRC2B (proline rich coiled-coil 2B)
- PACC1 (proton activated chloride channel 1)
- P2RY12 (purinergic receptor P2Y12)
- NBPF12 (NBPF member 12)
- ZNRF3 (zinc and ring finger 3)
- SPTLC2 (serine palmitoyltransferase long chain base subunit 2)
- KCNE3 (potassium voltage-gated channel subfamily E regulatory subunit 3)
- CACNG5 (calcium voltage-gated channel auxiliary subunit gamma 5)
- NTMT2 (N-terminal Xaa-Pro-Lys N-methyltransferase 2)
- DCLK2 (doublecortin like kinase 2)
- SIK1 (salt inducible kinase 1)
- PROK2 (prokineticin 2)
- SHC4 (SHC adaptor protein 4)
- CPN1 (carboxypeptidase N subunit 1)
- DCST2 (DC-STAMP domain containing 2)
- SEC14L6 (SEC14 like lipid binding 6)
- BRD3 (bromodomain containing 3)
- CDKN3 (cyclin dependent kinase inhibitor 3)
- CYB5D2 (cytochrome b5 domain containing 2)
- RIMS3 (regulating synaptic membrane exocytosis 3)
- PLCXD3 (phosphatidylinositol specific phospholipase C X domain containing 3)
- POU3F4 (POU class 3 homeobox 4)
- GPR171 (G protein-coupled receptor 171)
- RUMY3 (RUMY family member 3)
- SULT1A2 (sulfotransferase family 1A member 2)
- NDUFA2 (NADH:ubiquinone oxidoreductase subunit A2)
- ZNF383 (zinc finger protein 383)
- P2RY11 (purinergic receptor P2Y11)
- SMPD2 (sphingomyelin phosphodiesterase 2)
- IFT43 (intraflagellar transport 43)
- SUMO1 (small ubiquitin like modifier 1)
- JAG2 (jagged canonical Notch ligand 2)
- HOOK2 (hook microtubule tethering protein 2)
- WTAP (WT1 associated protein)
- NOL4L (nucleolar protein 4 like)
- SEC24A (SEC24 homolog A, COPII component)
- PCOLCE (procollagen C-endopeptidase enhancer)
- ZBTB45 (zinc finger and BTB domain containing 45)
- WWTR1 (WW domain containing transcription regulator 1)
- WDFY1 (WD repeat and FYVE domain containing 1)
- DNLZ (DNL-type zinc finger)
- CHCHD3 (coiled-coil-helix-coiled-coil-helix domain containing 3)
- FARP2 (FERM, ARH/RhoGEF and pleckstrin domain protein 2)
- LRP4 (LDL receptor related protein 4)
- ISOC2 (isochorismatase domain containing 2)
- SETD1A (SET domain containing 1A, histone lysine methyltransferase)
- IL3RA (interleukin 3 receptor subunit alpha)
- PTPN2 (protein tyrosine phosphatase non-receptor type 2)
- HELLS (helicase, lymphoid specific)
- GLI2 (GLI family zinc finger 2)
- ZNF622 (zinc finger protein 622)
- INTS6 (integrator complex subunit 6)
- CD247 (CD247 molecule)
- SNX29 (sorting nexin 29)
- SOCS2 (suppressor of cytokine signaling 2)
- VAT1L (vesicle amine transport 1 like)
- ZDHHC1 (zDHHC palmitoyltransferase 1)
- DFFA (DNA fragmentation factor subunit alpha)
- CTPS2 (CTP synthase 2)
- PARD6G (par-6 family cell polarity regulator gamma)
- HACD1 (3-hydroxyacyl-CoA dehydratase 1)
- RITA1 (RBPJ interacting and tubulin associated 1)
- CRY1 (cryptochrome circadian regulator 1)
- MCM6 (minichromosome maintenance complex component 6)
- MAN2B1 (mannosidase alpha class 2B member 1)
- HECTD2 (HECT domain E3 ubiquitin protein ligase 2)
- FAM184A (family with sequence similarity 184 member A)
- IMMT (inner membrane mitochondrial protein)
- KLKB1 (kallikrein B1)
- STX18 (syntaxin 18)
- QTRT2 (queuine tRNA-ribosyltransferase accessory subunit 2)
- SUPT7L (SPT7 like, STAGA complex subunit gamma)
- ZNF668 (zinc finger protein 668)
- ODC1 (ornithine decarboxylase 1)
- CFL2 (cofilin 2)
- ABCF1 (ATP binding cassette subfamily F member 1)
- ZSWIM8 (zinc finger SWIM-type containing 8)
- RP9 (RP9 pre-mRNA splicing factor)
